Organism: Homo sapiens
Source: Enrichr library LINCS L1000 Chem Pert
Set type: genes differentially expressed after treatment with a drug or compound
Resource: https://clue.io/

Up-regulated or higher (116):
- PTX3 (pentraxin 3)
- KHDC4 (KH domain containing 4, pre-mRNA splicing factor)
- IFITM1 (interferon induced transmembrane protein 1)
- IGFBP3 (insulin like growth factor binding protein 3)
- FABP7 (fatty acid binding protein 7)
- ACSF2 (acyl-CoA synthetase family member 2)
- IRS2 (insulin receptor substrate 2)
- H2BC12 (H2B clustered histone 12)
- SOD2 (superoxide dismutase 2)
- PPP1R10 (protein phosphatase 1 regulatory subunit 10)
- NAV2 (neuron navigator 2)
- CD99 (CD99 molecule (Xg blood group))
- DEFA4 (defensin alpha 4)
- CDK14 (cyclin dependent kinase 14)
- FCGBP (Fc gamma binding protein)
- CHERP (calcium homeostasis endoplasmic reticulum protein)
- AGT (angiotensinogen)
- FOXO3 (forkhead box O3)
- ID4 (inhibitor of DNA binding 4)
- RBP1 (retinol binding protein 1)
- ZNF91 (zinc finger protein 91)
- ALB (albumin)
- SF3A2 (splicing factor 3a subunit 2)
- RTN3 (reticulon 3)
- CLK4 (CDC like kinase 4)
- DDIT4 (DNA damage inducible transcript 4)
- EGFR (epidermal growth factor receptor)
- VDR (vitamin D receptor)
- SMAD4 (SMAD family member 4)
- SLC5A3 (solute carrier family 5 member 3)
- IFIT3 (interferon induced protein with tetratricopeptide repeats 3)
- PRPF4 (pre-mRNA splicing tri-snRNP complex factor PRPF4)
- ZBTB18 (zinc finger and BTB domain containing 18)
- H2BC9 (H2B clustered histone 9)
- H2BC6 (H2B clustered histone 6)
- HERC5 (HECT and RLD domain containing E3 ubiquitin protein ligase 5)
- PMAIP1 (phorbol-12-myristate-13-acetate-induced protein 1)
- FNBP4 (formin binding protein 4)
- PHF11 (PHD finger protein 11)
- DEPTOR (DEP domain containing MTOR interacting protein)
- HP (haptoglobin)
- CCNB1IP1 (cyclin B1 interacting protein 1)
- NPC2 (NPC intracellular cholesterol transporter 2)
- BTG1 (BTG anti-proliferation factor 1)
- MICB (MHC class I polypeptide-related sequence B)
- CAV1 (caveolin 1)
- IGBP1 (immunoglobulin binding protein 1)
- NCK2 (NCK adaptor protein 2)
- DVL3 (dishevelled segment polarity protein 3)
- BRD4 (bromodomain containing 4)
- TSPAN7 (tetraspanin 7)
- SPEN (spen family transcriptional repressor)
- XIST (X inactive specific transcript)
- SUV39H1 (SUV39H1 histone lysine methyltransferase)
- ELOVL2 (ELOVL fatty acid elongase 2)
- WEE1 (WEE1 G2 checkpoint kinase)
- PELI2 (pellino E3 ubiquitin protein ligase family member 2)
- IFRD1 (interferon related developmental regulator 1)
- SMAD7 (SMAD family member 7)
- RSRC2 (arginine and serine rich coiled-coil 2)
- ZBED1 (zinc finger BED-type containing 1)
- FOLR1 (folate receptor alpha)
- GATA3 (GATA binding protein 3)
- H2BC7 (H2B clustered histone 7)
- GRAMD2B (GRAM domain containing 2B)
- RSL1D1 (ribosomal L1 domain containing 1)
- H2BC5 (H2B clustered histone 5)
- ARG1 (arginase 1)
- JMJD6 (jumonji domain containing 6, arginine demethylase and lysine hydroxylase)
- SLC1A3 (solute carrier family 1 member 3)
- CDKN1B (cyclin dependent kinase inhibitor 1B)
- RCBTB2 (RCC1 and BTB domain containing protein 2)
- CSRP2 (cysteine and glycine rich protein 2)
- SLC4A4 (solute carrier family 4 member 4)
- H1-2 (H1.2 linker histone, cluster member)
- LAMP3 (lysosome associated membrane protein 3)
- HSD11B2 (hydroxysteroid 11-beta dehydrogenase 2)
- DENND2B (DENN domain containing 2B)
- FABP1 (fatty acid binding protein 1)
- BEX1 (brain expressed X-linked 1)
- N4BP2L2 (NEDD4 binding protein 2 like 2)
- CXCL8 (C-X-C motif chemokine ligand 8)
- ADM (adrenomedullin)
- IFIH1 (interferon induced with helicase C domain 1)
- ALDOB (aldolase, fructose-bisphosphate B)
- SWAP70 (switching B cell complex subunit SWAP70)
- SNX6 (sorting nexin 6)
- SAT1 (spermidine/spermine N1-acetyltransferase 1)
- MID1 (midline 1)
- H2BC12L (H2B clustered histone 12 like)
- UBR7 (ubiquitin protein ligase E3 component n-recognin 7)
- DIO1 (iodothyronine deiodinase 1)
- RNF138 (ring finger protein 138)
- RASGRP1 (RAS guanyl releasing protein 1)
- AK4 (adenylate kinase 4)
- PTGER4 (prostaglandin E receptor 4)
- ITGAV (integrin subunit alpha V)
- WIPF2 (WAS/WASL interacting protein family member 2)
- RHOV (ras homolog family member V)
- HECA (HECA ribonucleoprotein granule regulator)
- ANKRD10 (ankyrin repeat domain 10)
- IER5 (immediate early response 5)
- PSPH (phosphoserine phosphatase)
- CLC (Charcot-Leyden crystal galectin)
- SLC27A2 (solute carrier family 27 member 2)
- CCL5 (C-C motif chemokine ligand 5)
- PHLPP1 (PH domain and leucine rich repeat protein phosphatase 1)
- MXI1 (MAX interactor 1, dimerization protein)
- NFKBIA (NFKB inhibitor alpha)
- SMIM7 (small integral membrane protein 7)
- PCBP2 (poly(rC) binding protein 2)
- SCRN1 (secernin 1)
- FHL1 (four and a half LIM domains 1)
- ITM2C (integral membrane protein 2C)
- DDIT3 (DNA damage inducible transcript 3)
- CA1 (carbonic anhydrase 1)

Down-regulated or lower (126):
ABCG1, ACLY, ALCAM, ALDH1A3, ANK3, ANXA7, APEH, AQP3, ARPC1B, ASPH, AZGP1, BZW2, C1QA, C1QB, CCNA2, CD36, CDC45, CFD, CHMP4A, CIRBP, CLDN7, CLU, COMT, CSRP1, CYCS,
DHCR24, DLD, ECI1, ELOVL6, ELP1, FAH, FASN, FDFT1, FGF13, FLRT3, GALE, GNG11, GTF2A2, GULP1, HIGD1A, HLA-DQA1, HMGN3, HSPB8, ID1, IGF1, IGKC, IGKV1-5, JCHAIN, JPT2, KCNMA1,
KRT18, KRT19, KRT4, LRP8, LSP1, LY96, LYPLA1, LYZ, MAGEA1, MAGEA12, MAGEA3, MAGEA5P, MAGEA6, MAMLD1, MAT2A, MGST2, MRPL40, MRPS28, MSMB, MYC, MYCBP, NKX3-1, NPY1R, ODC1, OSBPL10,
PAPSS2, PCCB, PDE8B, PDXK, PFKP, PIK3C2B, PLPP2, PON2, PPA2, PPIC, PPT1, PTGDS, PXDN, PYCR1, RALB, RARRES1, RER1, RETREG1, RGS13, RIN2, RRM2, SCNN1A, SHTN1, SKIC8, SLC16A3,
SLC1A1, SLC5A6, SLC7A5, SLPI, SMARCC1, SPINT2, SPON2, SREBF1, STAMBP, TACSTD2, TAGLN2, TARP, TFDP1, TGFB3, TGM2, TM4SF1, TMEM165, TPM1, TSPAN4, TUSC3, UAP1, VAPB, VTCN1, XBP1, YBX3,
ZMIZ1

Gene set: LJP006 SKBR3 24H-A443654-0.37
